paracetamol-5384
Homo sapiens, Harmonizome dataset CMAP Signatures of Differentially Expressed Genes for Small Molecules

Set type: small molecule perturbation
Association: gene-small molecule associations by differential expression of gene following small molecule perturbation
Measurement: gene expression by microarray

Increased expression (97):
- HFE (homeostatic iron regulator)
- FHIT (fragile histidine triad diadenosine triphosphatase)
- NTM (neurotrimin)
- CYP26A1 (cytochrome P450 family 26 subfamily A member 1)
- FLOT1 (flotillin 1)
- PKNOX2 (PBX/knotted 1 homeobox 2)
- EXTL3 (exostosin like glycosyltransferase 3)
- PLK4 (polo like kinase 4)
- S100A7 (S100 calcium binding protein A7)
- SGK2 (serum/glucocorticoid regulated kinase 2)
- KCNA3 (potassium voltage-gated channel subfamily A member 3)
- GNG3 (G protein subunit gamma 3)
- FGF23 (fibroblast growth factor 23)
- SPTBN1 (spectrin beta, non-erythrocytic 1)
- CCP110 (centriolar coiled-coil protein 110)
- NIPSNAP3B (nipsnap homolog 3B)
- MEF2D (myocyte enhancer factor 2D)
- CTBS (chitobiase)
- HUS1 (HUS1 checkpoint clamp component)
- FLJ11292
- RPL10L (ribosomal protein L10 like)
- CFLAR (CASP8 and FADD like apoptosis regulator)
- PTK6 (protein tyrosine kinase 6)
- FZR1 (fizzy and cell division cycle 20 related 1)
- NOS1 (nitric oxide synthase 1)
- FGFR4 (fibroblast growth factor receptor 4)
- NF1 (neurofibromin 1)
- FBXO11 (F-box protein 11)
- RPS4Y1 (ribosomal protein S4 Y-linked 1)
- CAMK2G (calcium/calmodulin dependent protein kinase II gamma)
- EVI2B (ecotropic viral integration site 2B)
- CLTC (clathrin heavy chain)
- TMOD1 (tropomodulin 1)
- EN2 (engrailed homeobox 2)
- H2BC15 (H2B clustered histone 15)
- AKAP8L (A-kinase anchoring protein 8 like)
- PDE3B (phosphodiesterase 3B)
- HLF (HLF transcription factor, PAR bZIP family member)
- KIF25 (kinesin family member 25)
- ATP10B (ATPase phospholipid transporting 10B (putative))
- CACNA1D (calcium voltage-gated channel subunit alpha1 D)
- OGFR (opioid growth factor receptor)
- PCSK6 (proprotein convertase subtilisin/kexin type 6)
- CDK13 (cyclin dependent kinase 13)
- THNSL2 (threonine synthase like 2)
- SPRY1 (sprouty RTK signaling antagonist 1)
- A1CF (APOBEC1 complementation factor)
- ZNF710 (zinc finger protein 710)
- PLA2G2A (phospholipase A2 group IIA)
- CD200 (CD200 molecule)
- FSCN1 (fascin actin-bundling protein 1)
- TNFRSF11A (TNF receptor superfamily member 11a)
- IGLJ3 (immunoglobulin lambda joining 3)
- KHDRBS3 (KH RNA binding domain containing, signal transduction associated 3)
- FUS (FUS DNA/RNA binding protein)
- DNAJA4 (DnaJ heat shock protein family (Hsp40) member A4)
- HBB (hemoglobin subunit beta)
- CHRNB1 (cholinergic receptor nicotinic beta 1 subunit)
- CD1E (CD1e molecule)
- GLS (glutaminase)
- PARVA (parvin alpha)
- RB1 (RB transcriptional corepressor 1)
- RRAGB (Ras related GTP binding B)
- ZEB1 (zinc finger E-box binding homeobox 1)
- SCAND2P (SCAN domain containing 2 pseudogene)
- AKAP5 (A-kinase anchoring protein 5)
- HYAL3 (hyaluronidase 3)
- DESI2 (desumoylating isopeptidase 2)
- COQ7 (coenzyme Q7, hydroxylase)
- UBA6 (ubiquitin like modifier activating enzyme 6)
- NUDT7 (nudix hydrolase 7)
- CAV2 (caveolin 2)
- CD34 (CD34 molecule)
- LRRC37A3 (leucine rich repeat containing 37 member A3)
- ARSD (arylsulfatase D)
- SPOCK2 (SPARC (osteonectin), cwcv and kazal like domains proteoglycan 2)
- SGCB (sarcoglycan beta)
- ACBD4 (acyl-CoA binding domain containing 4)
- SUGP1 (SURP and G-patch domain containing 1)
- SERHL2 (serine hydrolase like 2)
- ANXA2P3 (annexin A2 pseudogene 3)
- SCN4A (sodium voltage-gated channel alpha subunit 4)
- PTPN1 (protein tyrosine phosphatase non-receptor type 1)
- EDAR (ectodysplasin A receptor)
- CGA (glycoprotein hormones, alpha polypeptide)
- ARTN (artemin)
- BCL11A (BCL11 transcription factor A)
- ZNF532 (zinc finger protein 532)
- GSAP (gamma-secretase activating protein)
- WSCD1 (WSC domain sialate O sulfotransferase 1)
- BMP5 (bone morphogenetic protein 5)
- CBFA2T2 (CBFA2/RUNX1 partner transcriptional co-repressor 2)
- TRIM68 (tripartite motif containing 68)
- HIP1 (huntingtin interacting protein 1)
- ATP10A (ATPase phospholipid transporting 10A (putative))
- IPCEF1 (interaction protein for cytohesin exchange factors 1)
- APOM (apolipoprotein M)

Decreased expression (99):
A4GALT, ADAP2, ATP6V1G2, B3GNT3, BAGE, BAX, BRINP2, BST2, C6orf47, CAMK1, CAPN15, CCDC85C, CCNO, CD79B, CD82, CLIC2, CLSPN, CRIP1, DZANK1, EMSY, FAM110B, FAM204A, FANCC, FKBP10, FLJ22184,
GBP2, GMPR, GNA14, GSTA4, H1-3, HDAC5, HIRA, HMGB3P1, HOXC5, HSD17B14, IFI27, IFI6, INO80D, INPP5J, IRF1, KCNF1, KCNMB4, KIF13A, KIFC1, KMT5A, LMBR1L, LRP5, LRRC61, MATK, MDM4,
MFAP2, MICAL3, MYO1E, NPTX1, NT5DC3, OLFML2A, OTUB2, P3H1, PACS1, PCDHA9, PDE12, PGR, PLA2G15, PNPLA6, PRR4, PTDSS2, RAB3A, RAI2, RNF122, RUNDC3B, SAYSD1, SCAI, SCN1B, SEMA4D, SHARPIN,
SIX1, SLC9A2, SMIM14, SNAPC2, SPACA9, STAG3L4, STX5, SUPT5H, TAB1, TESC, TGFBR3, TRPV6, UBQLN4, VEGFB, VIPR1, VPS39, ZBTB44, ZNF10, ZNF16, ZNF408, ZNF442, ZNF639, ZNF747, ZNF862
